Organism: Homo sapiens
Source: Harmonizome dataset Tahoe Therapeutics Tahoe 100M Perturbation Atlas
Set type: drug perturbation
Association: gene-drug perturbation associations by differential expression of gene following drug perturbation
Measurement: gene expression by RNA-seq

Increased expression (100):
ACTG1, SERPINE1, IMMP2L, SRRM2, EIF1, HLA-B, DLG1, ZDHHC14, SEMA3A, LOC112694756, TMSB4X, TMSB10, P4HB, NFAT5, PGK1, TSC22D1, EXOC4, RASSF8, GNPDA1, TNS3, WWTR1, ANKRD11, EHBP1, RAD51B, RPL35A,
RNF213, ENO2, RPL23, CADM2, NPAS2, DPYD, PLEKHA4, GPRC5A, HIVEP3, PODXL, RUNX1, SMYD3, IL1RAPL1, AGAP1, LPP, WARS1, TIMP2, SQSTM1, EFNA5, ZNF638, GNGT1, EPHA4, ITGB4, CALR, BCAS3,
TP63, TTC3, ATRX, PLEC, CSMD3, PRG2, MBD5, PRRC2C, PTPRF, N4BP2L2, AKAP9, BPTF, WDR27, PATJ, ZMYND8, HLA-A, RPL28, MIDEAS, PTMA, TBC1D5, BCAR3, PRRC2A, PRRC2B, ITPR3, KCNMA1,
FLNB, DYNC1H1, CEP250, KIRREL1, EGR1, DOCK11, SMAD3, CNIH3, C6orf62, LOXL2, IGF1R, MBNL2, HSPA8, NR2F1, LRRFIP1, SON, RPS6, ECE1, TTC28, FNIP1, SLCO4A1, YEATS2, TRERF1, GOLGA4, RPL19

Decreased expression (100):
- ERRFI1 (ERBB receptor feedback inhibitor 1)
- HSPA5 (heat shock protein family A (Hsp70) member 5)
- TXNRD1 (thioredoxin reductase 1)
- TM4SF1 (transmembrane 4 L six family member 1)
- HSP90AA1 (heat shock protein 90 alpha family class A member 1)
- VIM (vimentin)
- SPAG9 (sperm associated antigen 9)
- ITGB1 (integrin subunit beta 1)
- RPS2 (ribosomal protein S2)
- ARHGAP5 (Rho GTPase activating protein 5)
- KLF6 (KLF transcription factor 6)
- RAI1 (retinoic acid induced 1)
- ZFP36L1 (ZFP36 like 1 zinc finger CCCH-type)
- CALM2 (calmodulin 2)
- EREG (epiregulin)
- CXCL8 (C-X-C motif chemokine ligand 8)
- ZNF217 (zinc finger protein 217)
- RTN4 (reticulon 4)
- EZR (ezrin)
- HSP90AB1 (heat shock protein 90 alpha family class B member 1)
- IPO7 (importin 7)
- PHLDB2 (pleckstrin homology like domain family B member 2)
- NPM1 (nucleophosmin 1)
- KDM3A (lysine demethylase 3A)
- DDX5 (DEAD-box helicase 5)
- ARL6IP1 (ARL6 interacting reticulophagy regulator 1)
- MT2A (metallothionein 2A)
- ERO1A (endoplasmic reticulum oxidoreductase 1 alpha)
- UAP1 (UDP-N-acetylglucosamine pyrophosphorylase 1)
- KMT2E (lysine methyltransferase 2E (inactive))
- USP34 (ubiquitin specific peptidase 34)
- CDCP1 (CUB domain containing protein 1)
- POTEF (POTE ankyrin domain family member F)
- GAPDH (glyceraldehyde-3-phosphate dehydrogenase)
- BIRC2 (baculoviral IAP repeat containing 2)
- NAMPT (nicotinamide phosphoribosyltransferase)
- USP12 (ubiquitin specific peptidase 12)
- ACTR2 (actin related protein 2)
- TSC22D2 (TSC22 domain family member 2)
- YWHAQ (tyrosine 3-monooxygenase/tryptophan 5-monooxygenase activation protein theta)
- ADAM17 (ADAM metallopeptidase domain 17)
- ANLN (anillin, actin binding protein)
- SMURF2 (SMAD specific E3 ubiquitin protein ligase 2)
- RASAL2 (RAS protein activator like 2)
- EMP1 (epithelial membrane protein 1)
- TRIP12 (thyroid hormone receptor interactor 12)
- DNM1L (dynamin 1L)
- CLTC (clathrin heavy chain)
- SLC4A7 (solute carrier family 4 member 7)
- ZNF207 (zinc finger protein 207)
- RYBP (RING1 and YY1 binding protein)
- KPNA4 (karyopherin subunit alpha 4)
- GOLT1B (golgi transport 1B)
- CCT8 (chaperonin containing TCP1 subunit 8)
- ANXA1 (annexin A1)
- ZFAND3 (zinc finger AN1-type containing 3)
- ECT2 (epithelial cell transforming 2)
- TAF1D (TATA-box binding protein associated factor, RNA polymerase I subunit D)
- TBL1XR1 (TBL1X/Y related 1)
- HOOK2 (hook microtubule tethering protein 2)
- FERMT1 (FERM domain containing kindlin 1)
- RSRC2 (arginine and serine rich coiled-coil 2)
- HIF1A (hypoxia inducible factor 1 subunit alpha)
- NPEPPS (aminopeptidase puromycin sensitive)
- NCKAP1 (NCK associated protein 1)
- TRA2A (transformer 2 alpha homolog)
- PAPOLA (poly(A) polymerase alpha)
- HNRNPK (heterogeneous nuclear ribonucleoprotein K)
- NUP58 (nucleoporin 58)
- LRPPRC (leucine rich pentatricopeptide repeat containing)
- CSNK1A1 (casein kinase 1 alpha 1)
- MAP1LC3B (microtubule associated protein 1 light chain 3 beta)
- RIOK3 (RIO kinase 3)
- SEPTIN7 (septin 7)
- ARL5B (ARF like GTPase 5B)
- TFRC (transferrin receptor)
- SKP1 (S-phase kinase associated protein 1)
- PTP4A2 (protein tyrosine phosphatase 4A2)
- TFPI (tissue factor pathway inhibitor)
- MARK3 (microtubule affinity regulating kinase 3)
- CSE1L (chromosome segregation 1 like)
- PNRC1 (proline rich nuclear receptor coactivator 1)
- CCT6A (chaperonin containing TCP1 subunit 6A)
- RBM39 (RNA binding motif protein 39)
- EIF4A1 (eukaryotic translation initiation factor 4A1)
- ZEB1 (zinc finger E-box binding homeobox 1)
- ANGPTL4 (angiopoietin like 4)
- PRKDC (protein kinase, DNA-activated, catalytic subunit)
- IL6ST (interleukin 6 cytokine family signal transducer)
- WDR45B (WD repeat domain 45B)
- SLC20A1 (solute carrier family 20 member 1)
- OLA1 (Obg like ATPase 1)
- IRF2BP2 (interferon regulatory factor 2 binding protein 2)
- RECQL (RecQ like helicase)
- GNAI3 (G protein subunit alpha i3)
- SRGN (serglycin)
- VDAC1 (voltage dependent anion channel 1)
- DDX50 (DExD-box helicase 50)
- CHD1 (chromodomain helicase DNA binding protein 1)
- RPS24 (ribosomal protein S24)

Set: Cabozantinib (S-malate)_MIA PaCa-2
Cabozantinib (S-malate) perturbation in MIA PaCa-2 cell line (Tahoe Therapeutics)
